Organism: Homo sapiens
Source: Enrichr library TF Perturbations Followed by Expression
Set type: genes differentially expressed after knockdown, knockout, mutation or overexpression of the named gene
Resource: http://www.ncbi.nlm.nih.gov/geo/

Up-regulated or higher (261):
CTSB, SPEN, HCLS1, NEU1, USP24, CD46, PIK3CD, HADHA, NUDT21, PADI4, MT-ND5, LITAF, MTND2P28, MT-CO1, PRTN3, RCOR1, SLC22A5, SH3BP1, MFSD1, STAT5B, CTDSP1, EEF1A1P5, PYCARD, SPARC, HLA-C,
CFD, ULK1, FTL, GIT2, RAD50, CS, HLA-E, RPS10-NUDT3, CHI3L1, MKI67, PGAP6, TUBA4A, CNIH4, CEBPA, GLO1, HBG2, NPC2, SREBF1, SWAP70, CLIP1, ECH1, MT-ND1, ZZEF1, CST7, SNX14,
TMEM123, ACTN4, TMBIM1, SLX1A, ERLIN1, HLA-B, RAB44, EVI2B, OGT, TMEM170B, HSPA5, HERC2P2, TFR2, H1-10, HECTD4, ARHGDIB, FOLR3, MT-ATP6, KSR1, UNC13D, MLC1, CD68, SYNGR2, ABCC1, GALNT1,
PCNX1, CIRBP, NDUFA7, MS4A3, CTSD, MICALL2, KIAA0319L, S100A11, S100A8, RGPD5, PIKFYVE, USP19, S100P, ANK1, ELOVL5, VAMP8, RRM1, PIEZO1, ATP6AP1, RTN4, FANCI, CSNK1D, SEC16A, CORO1B, SRRM2,
HIPK1, MYCBP2, USP22, PSMC1P1, TPP1, PDCD6IP, NCOA4, POLR2J3, MIS18BP1, ADPGK, RAB35, CYBRD1, FADS1, NFKBIA, KIF5B, CHMP2A, CCDC88A, TIMELESS, PRRC2A, DCAF7, SEMA4D, NOTCH1, MT-ND2, MPO, QSOX1,
P4HB, LBR, ALDOA, NUCB2, EIF4EBP2, BCAP31, SLC25A37, MVD, RPS4Y1, GNS, KMT2E, TMSB4X, EHBP1L1, SORL1, IREB2, ALKBH5, AP3D1, PMPCB, FLCN, ANXA1, APBB1IP, PRPF8, APMAP, TCIRG1, SREBF2,
HSPG2, RPL36A-HNRNPH2, LY75, ICAM3, KHNYN, FLNA, FCGRT, NIPBL, NFAM1, LARP1, VPS13A, RPLP0, MT-ND4, TBC1D2B, CEP350, STOM, SQLE, SRGN, MT-ND6, MT-ND4L, RGCC, ATP6V0D1, TADA2A, ARAP1, ITM2C,
FECH, GRN, RAB5B, PTK2B, AZU1, CLEC11A, PANK3, GALNT2, LDLR, MSN, ISY1-RAB43, HADHB, ITGB2, PYGL, RALB, SH3BP2, DEFA1B, GPR160, EIF6, PRSS57, HPS1, RAC2, ASAP1, DDX17, ACTR2,
LRRC75A, MAN2B1, RPL15, SLC4A1, TMED2, CCAR1, HERC3, SEC31A, CAT, CD24, MLXIP, H3P6, TNFAIP2, PTPN1, CALM1, HEXB, CSF3R, EIF4A3, B4GALT5, TFRC, NFE2L1, CTSG, GANAB, CFLAR, ZYX,
SMCHD1, HEXA, PRC1, DENND3, HUWE1, LAPTM5, FAM78A, MT-CYB, RAPGEF2, SPTB, MBNL1, NISCH, HOMER2, RPL27, HNRNPF, ATP6V1E1, GAPT, GRK2, CNOT1, GABARAP, SEPTIN5, CABIN1, MGAT4A, RIN3, ELANE,
GTF2IP1, KCNAB2, TIMP2, PDIA6, ITGA4, KLF13, CHST11, MT-CO2, PRKCD, SSU72, DDOST

Down-regulated or lower (339):
ACTG1, AHCY, ANKRD13D, ANP32A, ANXA7, AP3S2, ARHGAP1, ARHGDIA, ARID3B, ARPC1B, ARPC2, ARPC5, ATP11A, ATP5F1A, ATP5F1B, ATP5F1C, ATP5MC2, ATP5PO, ATRAID, B2M, BAX, BCKDHA, CALM2, CALR, CAMKK2,
CANX, CAPNS1, CCT7, CD164, CD44, CD81, CDC20, CDC37, CDC42SE1, CDK4, CDS2, CELF2, CKAP4, CLIC1, CLTC, COPE, COX6A1, COX7B, COXFA4, CPA4, CPT1A, CST3, CTNNBL1, CYP1B1, CYTL1,
DBNL, DDB1, DDX39B, DEFA1A3, DIAPH1, DNAJA1, DNAJC5, EEF1A1, EEF1B2, EEF1D, EEF2, EFHD2, EIF3B, EIF3C, EIF3L, EIF3M, EIF4A1, EIF4B, EIF4G2, EIF4H, EIF5A, ENG, ENO1, ERP29, FADS2,
FAU, FCER1G, FDFT1, FGR, FTH1, FUS, GAPDH, GATA2, GLRX, GLUD1, GNAS, GSTM1, GSTM5, GTF2IP4, GTF3A, H2AZ1, HBE1, HDLBP, HLA-A, HMGB1, HMGB2, HMGN1, HMGN2, HNRNPA1, HNRNPA2B1,
HNRNPC, HNRNPD, HNRNPH2, HNRNPH3, HNRNPM, HS6ST1, HSP90AA1, HSP90AB1, HSP90B1, HSPA1A, HSPA8, HSPA9, HSPD1, HSPH1, IDI1, IDS, IFI16, IFITM2, IKZF1, IMPDH2, INO80B-WBP1, ITM2B, IVNS1ABP, JTB, KDELR1,
KDELR2, KDM6A, KIT, KMT2D, KPNA2, LAIR1, LAMP1, LAPTM4A, LDHA, LDHB, LRPAP1, LRRC59, LSM14A, LST1, LYL1, LYZ, MACROH2A1, MCM4, MCM7, MDH1, MDH2, METTL9, MICU1, MLEC, MOB3A,
MOGAT1, MORF4L1, MRFAP1, MT-CO3, MT-ND3, MTATP6P1, MTCO1P12, MTCO1P40, MTHFD2, MTHFR, MTND4P12, MTRNR2L1, MTRNR2L6, MTRNR2L8, MYO1G, NACC1, NAP1L1, NDUFA13, NELFCD, NME2, NOMO2, NPIPB3, NPM1, OLFM4, OS9,
PA2G4, PABPC1, PAICS, PARVG, PDIA4, PFN1, PGK1, PHB1, PHKB, PI4KA, PLPPR3, PNMT, PNRC1, POLR2E, PPIA, PPP2R1A, PPP6R1, PRDX1, PSMA1, PSMB1, PSMB4, PSMC1, PSTPIP2, PTAFR, PTMA,
PTTG1IP, PYURF, RAB1B, RAB4B-EGLN2, RAB7A, RABAC1, RACK1, RALGAPB, RAN, RAP1A, RCC1, RGPD6, RMRP, RNASE1, RNASE3, RNASET2, RPL13A, RPL14, RPL17, RPL18, RPL18A, RPL19, RPL21, RPL22, RPL23,
RPL23AP42, RPL26, RPL27A, RPL28, RPL29, RPL3, RPL30, RPL32, RPL34, RPL35, RPL35A, RPL37, RPL37A, RPL39, RPL4, RPL41, RPL5, RPL6, RPL7A, RPL8, RPL9, RPL9P8, RPLP2, RPS11, RPS14,
RPS15, RPS15A, RPS16, RPS17, RPS18, RPS19, RPS20, RPS23, RPS24, RPS25, RPS27, RPS27A, RPS28, RPS29, RPS2P5, RPS3, RPS3A, RPS4X, RPS5, RPS6, RPS7, RPS8, RPS9, RPSA, RSL24D1,
S100A6, S100A9, SAFB, SDHA, SELENOF, SEPTIN7, SERBP1, SERF2, SERPINB1, SF3B2, SHMT2, SLC25A21, SLC38A10, SLC71A2, SLC75A1, SLX1B, SNX3, SOD1, SRGAP2B, SRMS, SRP9, SRPK1, SRPRA, SRSF3, SRSF7,
STAT1, STAT5A, SUMO2, SUMO3, SYNCRIP, TAGLN2, TCP1, TMBIM6, TMEM97, TMSB10, TOMM40, TOX4, TPI1, TPM3, TPM4, TPSAB1, TPSB2, TRAPPC5, TRIM28, TRIP12, TRMT112, TSPAN3, TTYH3, TUBA1B, TUBA1C,
UBA1, UBA52, UBB, UBE2K, UBR4, VCP, VDAC1, VIM, WNK1, XRCC5, YBX1, YWHAZ, ZMPSTE24, ZNF629

Set: SUZ12 SHRNA PROE HUMAN GSE59089 RNASEQ
Study: GSE59089
